# CPC006 A673 6H-importazole-60.0

Organism: Homo sapiens
Source: Enrichr library LINCS L1000 Chem Pert
Set type: genes differentially expressed after treatment with a drug or compound
Resource: https://clue.io/

Up-regulated or higher (106):
- MELK (maternal embryonic leucine zipper kinase)
- SIRT3 (sirtuin 3)
- PKP3 (plakophilin 3)
- HEBP1 (heme binding protein 1)
- ECEL1 (endothelin converting enzyme like 1)
- EPOR (erythropoietin receptor)
- ATP6V0E1 (ATPase H+ transporting V0 subunit e1)
- ARHGAP26 (Rho GTPase activating protein 26)
- ASMT (acetylserotonin O-methyltransferase)
- MAP2K2 (mitogen-activated protein kinase kinase 2)
- ARL6IP1 (ARL6 interacting reticulophagy regulator 1)
- AKT3 (AKT serine/threonine kinase 3)
- ADCY2 (adenylate cyclase 2)
- ARPC2 (actin related protein 2/3 complex subunit 2)
- RAB15 (RAB15, member RAS oncogene family)
- HLTF (helicase like transcription factor)
- KCND2 (potassium voltage-gated channel subfamily D member 2)
- TIMM9 (translocase of inner mitochondrial membrane 9)
- MNAT1 (MNAT1 component of CDK activating kinase)
- CD44 (CD44 molecule (IN blood group))
- LAMB1 (laminin subunit beta 1)
- CALHM2 (calcium homeostasis modulator family member 2)
- LAMC3 (laminin subunit gamma 3)
- HYMAI (hydatidiform mole associated and imprinted)
- PREPL (prolyl endopeptidase like)
- AP1S1 (adaptor related protein complex 1 subunit sigma 1)
- PPFIBP2 (PPFIB scaffold protein 2)
- LAP3 (leucine aminopeptidase 3)
- NCR3 (natural cytotoxicity triggering receptor 3)
- ZSCAN2 (zinc finger and SCAN domain containing 2)
- OPRM1 (opioid receptor mu 1)
- CD4 (CD4 molecule)
- ATXN2L (ataxin 2 like)
- EN1 (engrailed homeobox 1)
- AASS (aminoadipate-semialdehyde synthase)
- LAMB4 (laminin subunit beta 4)
- AP2S1 (adaptor related protein complex 2 subunit sigma 1)
- NUBP2 (NUBP iron-sulfur cluster assembly factor 2, cytosolic)
- GPR22 (G protein-coupled receptor 22)
- ADH5 (alcohol dehydrogenase 5 (class III), chi polypeptide)
- ARHGAP33 (Rho GTPase activating protein 33)
- GCFC2 (GC-rich sequence DNA-binding factor 2)
- EGFR (epidermal growth factor receptor)
- HOMER2 (homer scaffold protein 2)
- HEMK1 (HemK methyltransferase 1, mitochondrial release factors N(5)-glutamine)
- ATP2B2 (ATPase plasma membrane Ca2+ transporting 2)
- HSPH1 (heat shock protein family H (Hsp110) member 1)
- AK2 (adenylate kinase 2)
- CBLL1 (Cbl proto-oncogene like 1)
- MPC2 (mitochondrial pyruvate carrier 2)
- HNF4G (hepatocyte nuclear factor 4 gamma)
- HSP90B1 (heat shock protein 90 beta family member 1)
- PSMB10 (proteasome 20S subunit beta 10)
- PSMF1 (proteasome inhibitor subunit 1)
- MEIS3P1 (Meis homeobox 3 pseudogene 1)
- CARMIL1 (capping protein regulator and myosin 1 linker 1)
- NOS3 (nitric oxide synthase 3)
- EDEM3 (ER degradation enhancing alpha-mannosidase like protein 3)
- C2CD5 (C2 calcium dependent domain containing 5)
- DICER1 (dicer 1, ribonuclease III)
- BHLHE40 (basic helix-loop-helix family member e40)
- NOTCH1 (notch receptor 1)
- CEP76 (centrosomal protein 76)
- PLSCR2 (phospholipid scramblase 2)
- UTP14A (UTP14A small subunit processome component)
- TRIM13 (tripartite motif containing 13)
- ZWILCH (zwilch kinetochore protein)
- ARID5B (AT-rich interaction domain 5B)
- ZWINT (ZW10 interacting kinetochore protein)
- C11orf71 (chromosome 11 open reading frame 71)
- DGCR11 (DiGeorge syndrome critical region gene 11)
- NBR1 (NBR1 autophagy cargo receptor)
- ZSCAN18 (zinc finger and SCAN domain containing 18)
- ATP2B3 (ATPase plasma membrane Ca2+ transporting 3)
- ARSD (arylsulfatase D)
- HINT1 (histidine triad nucleotide binding protein 1)
- CDK10 (cyclin dependent kinase 10)
- LOC100508797
- UBE2C (ubiquitin conjugating enzyme E2 C)
- FBXL12 (F-box and leucine rich repeat protein 12)
- SH3BP5 (SH3 domain binding protein 5)
- CDC45 (cell division cycle 45)
- COPZ2 (coat protein complex I subunit zeta 2)
- CCDC59 (coiled-coil domain containing 59)
- BTF3P11 (basic transcription factor 3 pseudogene 11)
- BNIP3L (BCL2 interacting protein 3 like)
- ITGA4 (integrin subunit alpha 4)
- ZC3H7B (zinc finger CCCH-type containing 7B)
- PRCP (prolylcarboxypeptidase)
- NABP1 (nucleic acid binding protein 1)
- AQP1 (aquaporin 1 (Colton blood group))
- ITCH (itchy E3 ubiquitin protein ligase)
- HLF (HLF transcription factor, PAR bZIP family member)
- BCLAF1 (BCL2 associated transcription factor 1)
- OGFRL1 (opioid growth factor receptor like 1)
- CD84 (CD84 molecule)
- MTMR7 (myotubularin related protein 7)
- AURKA (aurora kinase A)
- TMT1A (thiol methyltransferase 1A)
- SLC30A10 (solute carrier family 30 member 10)
- FAM149A (family with sequence similarity 149 member A)
- BAP1 (BRCA1 associated deubiquitinase 1)
- KCNJ12 (potassium inwardly rectifying channel subfamily J member 12)
- UBQLN2 (ubiquilin 2)
- ARHGAP35 (Rho GTPase activating protein 35)
- SLC26A1 (solute carrier family 26 member 1)

Down-regulated or lower (54):
- PYCR1 (pyrroline-5-carboxylate reductase 1)
- CSGALNACT2 (chondroitin sulfate N-acetylgalactosaminyltransferase 2)
- HSPG2 (heparan sulfate proteoglycan 2)
- PRKCI (protein kinase C iota)
- ADK (adenosine kinase)
- IFNGR1 (interferon gamma receptor 1)
- APLP2 (amyloid beta precursor like protein 2)
- CFAP68 (cilia and flagella associated protein 68)
- AK2 (adenylate kinase 2)
- CSN2 (casein beta)
- ADGRA2 (adhesion G protein-coupled receptor A2)
- DDX41 (DEAD-box helicase 41)
- ARFRP1 (ARF related protein 1)
- CTTN (cortactin)
- MAMLD1 (mastermind like domain containing 1)
- CAPRIN1 (cell cycle associated protein 1)
- ZNHIT2 (zinc finger HIT-type containing 2)
- DDR2 (discoidin domain receptor tyrosine kinase 2)
- ZYX (zyxin)
- AGK (acylglycerol kinase)
- CLN5 (CLN5 lysosomal BMP synthase)
- CTAGE11P (CTAGE family member 11, pseudogene)
- DYNLT3 (dynein light chain Tctex-type 3)
- KIF15 (kinesin family member 15)
- EML3 (EMAP like 3)
- ZSCAN12 (zinc finger and SCAN domain containing 12)
- DUSP1 (dual specificity phosphatase 1)
- ATP2C1 (ATPase secretory pathway Ca2+ transporting 1)
- KLHL26 (kelch like family member 26)
- CENPE (centromere protein E)
- CUL4B (cullin 4B)
- ACOT7 (acyl-CoA thioesterase 7)
- ZNF783 (zinc finger protein 783)
- DYRK2 (dual specificity tyrosine phosphorylation regulated kinase 2)
- ALOX5 (arachidonate 5-lipoxygenase)
- COG7 (component of oligomeric golgi complex 7)
- PRUNE1 (prune exopolyphosphatase 1)
- GP2 (glycoprotein 2)
- HSPB1 (heat shock protein family B (small) member 1)
- NRF1 (nuclear respiratory factor 1)
- TMEM131L (transmembrane 131 like)
- CPB2 (carboxypeptidase B2)
- FPR3 (formyl peptide receptor 3)
- CTR9 (CTR9 component of Paf1/RNA polymerase II complex)
- PWP1 (PWP1 homolog, endonuclein)
- FOXF1 (forkhead box F1)
- PPWD1 (peptidylprolyl isomerase domain and WD repeat containing 1)
- CUL4A (cullin 4A)
- ZSCAN16 (zinc finger and SCAN domain containing 16)
- ZZEF1 (zinc finger ZZ-type and EF-hand domain containing 1)
- CTSG (cathepsin G)
- CPS1 (carbamoyl-phosphate synthase 1)
- BMP3 (bone morphogenetic protein 3)
- TRAPPC3 (trafficking protein particle complex subunit 3)
